# Genes With A Decrease Of EZH2 Binding In Their Promoter Regions In Corpus Callosum Of BN Vs BACHD Mice PMID31015293

Organism: Mus musculus
Source: Enrichr library HDSigDB Mouse 2021
Set type: gene signatures collected for Huntington's disease research
Resource: https://www.hdinhd.org/

Genes (1109):
Aanat, Abat, Abca1, Abcc1, Abcc12, Abcc4, Abcc5, Abcc6, Abhd16a, Ablim1, Ablim2, Abr, Acacb, Acbd4, Accs, Accsl, Acr, Acss1, Actr10, Actrt2, Adam23, Adam30, Adam32, Adam9, Adamts12,
Adamts2, Adcy6, Adcy9, Adgra1, Adgrb1, Adgrd1, Adipoq, Afap1, Afg1l, Aga, Aggf1, Ago1, Aire, Aldh1l2, Alg6, Alg9, Alox12b, Alpk1, Amotl1, Ampd3, Amz1, Angpt4, Ank2, Ank3, Ankfy1,
Ankrd13d, Ankrd44, Anks6, Ano2, Ano4, Anpep, Anxa2, Anxa3, Ap1g1, Ap2a1, Apba2, Aph1b, Apobr, Arap1, Arel1, Arhgap1, Arhgap22, Arhgap28, Arhgap31, Arhgap32, Arhgap40, Arhgap42, Arhgap8, Arhgef10, Arhgef16,
Arl9, Armc7, Arnt2, Arrb1, Arsb, Ascl3, Asgr2, Asmt, Asphd1, Asphd2, Atf3, Atg2a, Atg7, Atp13a2, Atp13a4, Atp2b2, Atp8b2, Atpsckmt, Atxn1l, Axl, Azi2, B3galt5, B4galnt3, B4galt4, Bag3,
Bbc3, Bcar3, Bcas1, Bcl6, Bco1, Begain, Best1, Bfsp1, Bnip2, Bnip5, Borcs7, Bpifb4, Bpifc, Bri3bp, Brinp1, Brsk2, Bsnd, C1qtnf6, C2cd4c, C3, C8a, Cabin1, Cacna1d, Cacna1s, Cacna2d2,
Cacnb1, Cacnb2, Cacnb4, Cacng4, Cacng7, Cald1, Camk1, Camk2a, Camk2b, Camkk2, Capn8, Capstert, Card11, Card14, Carmil1, Carmn, Cartpt, Casz1, Catsper1, Cbln4, Ccdc121rt2, Ccdc13, Ccdc141, Ccdc150, Ccdc170,
Ccdc187, Ccdc33, Ccdc62, Ccdc63, Ccdc9b, Ccl5, Ccp110, Ccser2, Cct5, Cd177, Cd19, Cd27, Cd4, Cd5, Cd72, Cd74, Cd84, Cd99l2, Cda, Cdc23, Cdc42se2, Cdca7l, Cdh13, Cdh22, Cdh23,
Cdh26, Cdh4, Cdh6, Cdk1, Cdk14, Cdk15, Cdk18, Cdkal1, Cdr2l, Cds1, Ceacam18, Ceacam20, Celf2, Celf5, Cep164, Cerkl, Cfap43, Cfap73, Chd3, Chd4, Chd5, Chrnb2, Cic, Cimip4, Clasp1,
Cldn10, Cldn17, Cldn4, Clic1, Cma1, Cmklr1, Cmtm4, Cnst, Cntn4, Cobl, Col11a2, Col15a1, Col23a1, Col24a1, Col26a1, Col4a1, Col4a2, Col6a5, Colq, Coro1c, Coro6, Coro7, Cotl1, Cox19, Cpa6,
Cpne5, Cpxm2, Cracd, Creb3l2, Crispld2, Crtc1, Cryba4, Crybb1, Crybb2, Crybb3, Csgalnact2, Cspp1, Cttn, Cttnbp2, Cux2, Cwh43, Cyp11b2, Cyp2w1, Daam2, Daglb, Dao, Dapl1, Daw1, Dbh, Dcdc2c,
Dclre1c, Dcph1, Dcst1, Dcstamp, Ddah2, Denr, Desi2, Deup1, Dffa, Dgki, Dhcr7, Dhrs3, Dhx16, Dhx37, Disc1, Disp2, Dixdc1, Dkk4, Dmbt1, Dmbx1, Dmkn, Dmrt2, Dnah10, Dnai2, Dnaja3,
Dnajc11, Dner, Dnmt3l, Dock1, Dok7, Dop1b, Dph2, Draxin, Drp2, Dtd1, Dus1l, Dus2, Dusp15, Dync2i2, E2f7, Ece1, Eci3, Edem2, Efcab6, Efna2, Eftud2, Egr2, Elfn2, Eln, Emc1,
Emilin2, Eml1, Eml4, Eno1b, Enox1, Enpep, Enpp7, Entpd7, Epha3, Ephb1, Ephx4, Erbb2, Erc2, Ereg, Erfl, Erg, Erg28, Ergic2, Erich3, Errfi1, Espn, Evc, Evc2, Exoc2, Exoc3l2,
Eya2, Eya3, F12, Fabp12, Fads6, Fam149a, Fam168a, Fam181a, Fam184a, Fam20a, Fam221a, Fam234b, Fam241b, Fam78a, Fam98a, Fanca, Fbh1, Fbln2, Fbln7, Fbxl13, Fbxl16, Fbxl2, Fbxo24, Fbxw4, Fbxw8,
Fcgbpl1, Fcgrt, Fer1l6, Fes, Fetub, Fgd2, Fgf3, Fgf4, Fgfr1, Fgfr3, Fign, Fkbp5, Fkbp9, Flacc1, Flrt1, Fmo1, Fmo2, Fndc5, Fnip1, Focad, Folr2, Foxi3, Foxk1, Foxn3, Frmd4a,
Ftcd, Fut7, Fxyd1, Fxyd5, Fxyd6, Fxyd7, Gab1, Gal3st1, Galnt15, Galnt2, Garem2, Gas7, Gck, Gcm2, Gde1, Gdf2, Ggt1, Ggta1, Gipc1, Gipc2, Gja4, Gjd4, Glis3, Glp1r, Glyat,
Gmpr, Gna11, Gna12, Gna15, Gnao1, Gnb5, Gng2, Gng7, Gnl2, Gpatch2l, Gpd1, Gpr156, Gpr179, Gpr18, Gpr20, Gpr26, Gpr4, Gpr45, Gpr61, Gpr88, Gprc5b, Gramd1a, Gramd4, Greb1, Gria1,
Grin1, Grip1, Grk3, Grm4, Grp, Gxylt1, Gzmm, Hap1, Has1, Hdhd3, Hebp1, Hecw2, Helq, Higd1b, Hira, Hivep3, Hk1, Hmcn2, Hmgb4, Hmgn1, Hottip, Hoxa13, Hoxb6, Hoxb7, Hp,
Hpn, Hrh2, Hs1bp3, Hs6st1, Hsd17b13, Htr6, Hus1b, Hydin, Idi2l, Iffo1, Ifit3, Ift22, Igf1r, Igf2bp2, Igfbp4, Ighe, Ighg1, Igsf21, Igsf23, Igsf8, Ikbkb, Il11, Il13, Il15, Il18r1,
Il18rap, Il20rb, Il27, Ina, Ino80c, Inpp4b, Inpp5e, Insc, Ipo13, Iqcf5, Irag1, Ireb2, Irf5, Itga10, Itga3, Itgax, Itgb3, Itgb4, Itgb6, Itln1, Jade2, Jazf1, Kat6b, Kazn, Kbtbd12,
Kbtbd7, Kcna2, Kcnab2, Kcnb1, Kcnc1, Kcnd3, Kcng1, Kcng4, Kcnip3, Kcnk16, Kcnk9, Kcnma1, Kcnn3, Kctd10, Kctd13, Kdm4b, Kif1a, Kif7, Kifbp, Kirrel3, Klhdc7a, Klhl18, Klhl2, Klhl26, Klhl40,
Klk13, Klk5, Kmo, Krt5, Krt7, Krt77, Krt83, Laptm5, Lefty2, Lepr, Lgals3bp, Lgi4, Lhx6, Limk2, Lman1, Lmna, Lmntd1, Lonrf2, Lpar3, Lpcat1, Lpcat2, Lpcat4, Lrig2, Lrpap1, Lrpprc,
Lrrc1, Lrrc17, Lrrc58, Lrrfip1, Lsp1, Lss, Ltbp1, Ly6d, Ly6g6f, Mad2l2, Mak, Maml3, Man1c1, Map10, Map3k1, Map3k14, Map4k4, Mapkap1, Mark4, Mbd2, Mbp, Mcf2l, Mcm3ap, Mdga1, Mdm4,
Meaf6, Megf6, Meig1, Meis3, Mfap2, Mfsd6l, Mgat5b, Mgst2, Mia3, Mical3, Micall2, Mier2, Miga1, Mir1199, Mir22, Mir22hg, Mir326, Mir346, Mir491, Mir598, Mir802, Mir876, Mir99a, Misp3, Mlf2,
Mlkl, Mlxipl, Mmp2, Mmp9, Mms22l, Mpped1, Mras, Mreg, Mrgprf, Mrgprg, Mro, Msc, Mtmr3, Mto1, Mtpap, Mtus1, Muc2, Muc20, Muc4, Muc6, Mybpc1, Mybpc2, Mybpc3, Myh14, Myl12b,
Myl2, Myo18a, Myo1h, Myo6, Myom2, Mzf1, Naaa, Nadsyn1, Nav2, Nav3, Nbl1, Ncf4, Ncor2, Ndel1, Ndfip2, Ndrg4, Ndufab1, Necab3, Nes, Neurod1, Nfam1, Nfasc, Ngfr, Nmrk2, Noc3l,
Nod2, Nol4l, Notch1, Notch4, Npffr1, Nphs1, Nploc4, Npnt, Npy5r, Nqo1, Nr3c2, Nrxn1, Nsmaf, Nt5c2, Nup188, Nwd1, Oas3, Ocm, Oit3, Olfm1, Omp, Opalin, Osbpl10, Osbpl5, Otop2,
P2rx4, P2rx7, P2ry2, Pabpn1l, Pak5, Palm3, Pard3, Parp4, Parvg, Pax5, Pbx4, Pcdh15, Pcdhga8, Pcnt, Pcnx2, Pdcd1lg2, Pdcd4, Pdcd5, Pde10a, Pde2a, Pde9a, Pdlim5, Pdzd7, Pecam1, Pgbd5,
Phactr1, Phactr3, Phldb2, Phlpp1, Phyhd1, Pi16, Pid1, Piezo1, Pik3c2g, Pkp4, Pla2g1b, Plcd3, Plcd4, Plcg2, Plch2, Plekha6, Plekhb1, Plin2, Plk5, Plod1, Plpp2, Pm20d1, Pmepa1, Pmp22, Pnliprp2,
Pnpla6, Podn, Polr2a, Polr3h, Pomp, Pon1, Pop1, Por, Postn, Pou6f1, Ppef2, Ppfia3, Ppp1r21, Ppp1r3g, Ppp2r5a, Ppp2r5c, Ppp3ca, Ppp4r1, Ppp5c, Ppp6r1, Ppy, Prap1, Prcd, Prdm14, Prdm16,
Prelp, Prex1, Prg4, Prima1, Prkag2, Prkag3, Prkar1b, Prkcb, Prkcg, Proc, Prok1, Prom2, Prr36, Prrx2, Prss37, Psapl1, Psmc6, Psmd3, Psph, Ptch2, Ptgr2, Ptp4a3, Ptpa, Ptpre, Ptpru,
Pxylp1, Qsox2, Rab12, Rab17, Rab3gap2, Rab3il1, Rab5if, Rab7b, Rabgef1, Ralgds, Rap1gap, Rapgef2, Rapsn, Rasa3, Rasgef1b, Rassf2, Rassf9, Rbfox3, Rbm20, Rbm47, Rbms2, Rbms3, Rcor3, Rd3, Reln,
Rgs10, Rgs22, Rgs3, Rhcg, Rhou, Rims3, Ripor3, Rlbp1, Rmnd1, Rnd1, Rnf212, Rnf216, Rnf220, Rock1, Rpl14, Rprd2, Rps6kc1, Rrad, Runx1, S1pr3, Sack1a, Sacs, Samd7, Sc5d, Scarb1,
Scgb1a1, Scn1a, Scn5a, Scn7a, Sdc3, Sdr42e1, Sec14l3, Sec14l5, Sec16a, Sec16b, Sec23b, Sec31a, Sel1l3, Sema4a, Sema4d, Sema4g, Sema5b, Senp5, Septin8, Septin9, Serpinb7, Serpind1, Sez6l2, Sftpb, Sfxn3,
Sgce, Sgip1, Sgms1, Sgsm1, Sgta, Sh3bgr, Sh3tc1, Shank1, Shc2, Shcbp1l, Siglec15, Siglecl2, Sipa1l3, Slain1, Slc10a4, Slc13a4, Slc15a5, Slc18b1, Slc1a3, Slc22a8, Slc25a21, Slc25a48, Slc26a3, Slc26a5, Slc29a1,
Slc2a10, Slc2a12, Slc2a9, Slc30a10, Slc34a1, Slc35f3, Slc36a3, Slc38a10, Slc38a8, Slc44a5, Slc4a1, Slc5a11, Slc6a6, Slc7a1, Slc8b1, Slc9b1, Slc9d1, Slit1, Smtnl2, Smyd1, Snap25, Snrnp200, Snx10, Snx14, Snx29,
Soat2, Sorcs2, Sox8, Sp110, Sp6, Spaar, Spaca3, Spacdr, Spata1, Spata19, Spink2, Spon1, Spon2, Spsb1, Srek1, Srgap3, Sri, Srrm3, Ssh1, Sstr3, St3gal3, St6gal1, St6galnac1, St6galnac3, St7,
St8sia2, Stab2, Stmn4, Stmnd1, Ston1, Stx16, Stxbp3, Sucla2, Sugp2, Sult2b1, Sult4a1, Sun1, Sun2, Sv2b, Swsap1, Syngap1, Synpo, Synpr, Tacc1, Tacc2, Taco1, Tango6, Taok3, Tap2, Tbata,
Tbc1d1, Tbc1d19, Tbc1d24, Tbc1d8, Tbcd, Tcf4, Tctn1, Tdrd7, Tdrp, Tec, Tecpr1, Tent4b, Tesk1, Tet1, Tex36, Tfam, Tfeb, Tg, Tgfa, Tgfbi, Tgm4, Them5, Timm10b, Timp2, Tjp2,
Tlcd2, Tle2, Tll1, Tmc3, Tmc6, Tmcc3, Tmed6, Tmem115, Tmem117, Tmem119, Tmem120b, Tmem132c, Tmem143, Tmem144, Tmem160, Tmem163, Tmem178b, Tmem190, Tmem219, Tmem229a, Tmem235, Tmem238, Tmem270, Tmem44, Tmem45b,
Tmem74b, Tmigd3, Tmprss6, Tnfaip2, Tnfrsf18, Tnfsf9, Tnks, Tnnc2, Tnnt2, Tnnt3, Tnrc18, Tns1, Togaram2, Tomm7, Tpbgl, Tpd52, Tph2, Tpo, Tppp3, Tpsb2, Tpsg1, Tpst1, Traf5, Trak1, Trappc11,
Trav15-1-dv6-1, Trib2, Trmt10b, Trpm1, Trpm5, Trpv4, Tsc22d1, Tsg101, Tshz2, Tspan1, Tspan10, Tspan18, Tspan32, Tspear, Ttc12, Ttc17, Ttc29, Ttc39a, Ttll2, Ttyh1, Tub, Tuba1b, Tubb1, Tubgcp3, Twf2,
Txndc11, Uba2, Ube2c, Ufl1, Unc13a, Unc79, Upk2, Upk3b, Upp2, Usp10, Usp46, Usp6nl, Utp6, Uts2, Vangl2, Vasn, Vav1, Vav2, Vdr, Veph1, Vps13d, Vps35l, Vps39, Vsig10l, Vstm2a,
Vwa3a, Vwa3b, Vwa5b1, Wbp1l, Wfdc11, Wfdc8, Wfdc9, Whamm, Wnt3a, Wnt7a, Wtip, Xaf1, Xkr6, Xpnpep1, Ybey, Zbtb32, Zbtb46, Zc3h15, Zc3h7a, Zdhhc11, Zdhhc21, Zdhhc4, Zeb1, Zfand2b, Zfat,
Zfc3h1, Zfhx4, Zfp957, Zfyve28, Zglp1, Znrf1, Zpbp2, Zyg11b, Zyx

Study: PMID:31015293
